Organism: Homo sapiens
Source: Harmonizome dataset LINCS L1000 CMAP CRISPR Knockout Consensus Signatures
Set type: gene perturbation
Association: gene-gene associations by differential expression of gene A following perturbation of gene B
Measurement: gene expression by L1000 assay

Increased expression (249):
CXCL14, PDGFD, GNA11, RGS5, LGALS1, HSPB8, BEX3, CEP15, CPE, STK10, CPB1, CCNB2, CD36, LSM5, DYNLL1, ID1, SLC25A13, SLC37A4, MAOA, TSPAN12, KRT20, ADIRF, MYH11, FST, ABCB1,
GCG, PLS3, LCN2, ARHGAP29, MAP7, ENPEP, A2M, REG3A, PLIN2, RELN, CD320, DES, CDKN1B, TPSAB1, SST, CLEC3B, MGLL, AGTR1, RTN2, TGFBR3, KAZN, SCD, MAN2A1, ADGRF5, FABP4,
PRUNE2, DDAH1, PKP2, CTBP2, ANKRD11, HYOU1, INPP5A, INSM1, PDLIM3, DNMT3B, CRY1, STAG2, NKG7, ADGRL2, ANGPTL2, USP22, APOLD1, MICAL2, REG1A, ADGRG6, SPRY1, MMP2, SEPTIN7, TAGLN, EXPH5,
ADCY9, TNS1, PDPK1, ZBTB16, CLCA1, NPY1R, CAMKK2, SPINK1, SNCA, CENPE, ARG2, MXRA7, TTC39A, NOTCH1, RYBP, ASPN, VWF, SPEN, OLFM4, BMP2, LYZ, CYP2J2, LMO2, TTN, HIC2,
ABHD17A, DCLK1, TSPYL5, TMED5, HMG20B, PHACTR2, GLB1L2, PPM1B, GLS, FSTL1, FHL1, FABP1, ZNF217, CASP1, PLA2G2A, ANPEP, HBD, ADIPOR2, TNNT1, RNASE1, MBL2, PCSK6, ABHD6, HTATIP2, FAR2,
MTF2, POLR2I, DNAJB14, COL15A1, SPARCL1, FBLN1, TARP, IRAK1, DEFA5, NOTCH2, NAV2, TYROBP, SEMA6A, SEPTIN10, NFATC3, MCM7, TNNI2, ASCL1, NPY, REG1B, FBP1, HPGD, CLEC2B, CBS, PPARG,
CTSG, ACTG2, PDGFRL, RAD51AP1, IFITM1, CDH5, COXFA4L2, H2AX, RAP1GAP2, FRMD4B, CSRP2, EML3, CCNE2, VANGL1, ADGRA3, CDKN2C, PANK3, CD93, NRIP1, PRKCZ, SLC35A3, SLC3A1, PLXNC1, PDE2A, RNPS1,
ZMYND8, ACE2, BEX1, SOCS2, WFDC1, ELN, CYTL1, LSM7, SMTN, LOC283683, PPP1R3C, SPRY2, CTSW, XIC, TSPAN4, DACH1, MTHFD1, RAD21, PLK2, EIF3B, SPAG1, GALC, SPON2, NBL1, POGLUT2,
KANK2, ACTA1, KLF10, CLDN4, RSBN1, PAX6, ATP8B1, MEN1, KAT2B, ARL6IP1, FBXO5, ABCD3, PKN2, AXIN1, CGRRF1, NECTIN3, CKM, GOLGA8H, MPRIP, ANGPTL4, IGF1R, NUDCD3, TBC1D9B, MFAP2, IL17B,
KIF20A, DAAM2, FABP5, DBF4, SEMA4C, ADRB2, CELF2, SI, NOTCH2NLA, TMEM248, DAPK1, PRG2, SLCO4C1, FYN, HNRNPA2B1, SOX2, SYT1, MAD1L1, SPINK4, PCSK1, PHKA2, METTL9, C1orf115, MAGI2

Decreased expression (250):
CXCL13 EIF5A POU2AF1 SLC1A1 H2AC6 KRT15 AQP3 BAMBI EIF2S3 DSP RBM34 KRT7 DRC9 LTF CHI3L1 SNHG32 GPX1 TOMM20 CXCL8 C1QBP NQO1 PPA1 HMGA1 LAMP3 FTH1
GPRC5A VSNL1 HNMT ISG20 ENAH IRS2 NRN1 PPIF RUBCNL ALDH5A1 KRT19 ST6GAL1 H1-2 GABRP DOK5 KRT13 IGFBP2 IKBKE F3 ATF3 MTARC2 GBP2 MMP12 PALLD CSTA
TPM4 TRPS1 CFI MREG BTG2 MLLT11 SH3BGRL CYP1B1 CASP2 EPHX1 ZNF185 MVP DDR2 FABP7 GGPS1 TRIM16 CMAHP RAB29 TAF10 GRB14 UBE2J1 PRKCA ZMAT3 ANXA6 TNFSF10
BPHL FLOT1 SERPINA5 SERPINB1 IL1RN GUCY2C PAPSS1 MUC5B PSAP ERAP2 SERPINB9 SERPINA3 SERPINB8 DDX11 NEBL LTBP2 CRK ZYX MAOB TNFSF4 TCTN2 CXCR4 SERPINB5 SCGB2A2 GLRX
UXT SCAND1 NRCAM PDE4B FOXC1 SPIB ACOX2 MBD2 FDX1 SUSD4 PERP C1S HOXB7 ARHGEF6 EIF1AY PITX3 UFC1 DDX42 ADSS2 ARPC5 SNHG14 RAI14 CDC37L1 ATP6V0A4 LAMB3
SLPI TPM2 MAFB CHST2 FGB CD55 PITX1 UCHL1 PLEKHB1 BTG1 TFAP2C FZD7 SELL ADM CIAO3 CP TRIM22 TBCE CRIP1 SLC5A6 FGG SCD5 DAP3 SMYD3 CD59
BAG1 WNT5A DAXX NDUFB5 SRSF6 PLAUR PEG3 NSA2 PIM2 ST6GALNAC2 TMPRSS4 TCL1A CLNS1A HMOX1 ATP6V0E2 MOXD1 ZNF232 RAB4A LAMC2 FHIT SCPEP1 POP5 ANXA2P2 PAK1 CTSB
TRIB2 LITAF MZB1 LTB RXYLT1 PGD RFX5 SLC7A7 FYB1 DRAM1 TRIAP1 H2BC5 TMEM9B TM4SF4 HNRNPL TMEM100 LINC00623 HSD17B8 RIOX2 KYNU VWA8 NPC2 RAB25 BIK RARRES1
MAMLD1 RPL14 EGR1 ATIC C1RL SPATS2 APOBEC3A SMARCA2 MBOAT7 CXCL10 TIMM17A CDK14 HLA-DOB CHP1 LYPD1 CLEC7A LETMD1 KRT5 MRPS33 GSTK1 PUS3 SEC14L2 BCL2A1 NLRP2 F5
PHF11 S100A2 ZIC1 TNC ZNF281 UBE2L6 COG7 BST2 IFI6 CETN2 PRKAG1 WASHC4 HACD1 ZNF204P SSR3 SQSTM1 AKR1C2 TSNAX SLC16A4 HSP90B2P CHI3L2 EIF3I ACP6 KIAA0040 CD52

Gene list: TPR
translocated promoter region, nuclear basket protein. This gene encodes a large coiled-coil protein that forms intranuclear filaments attached to the inner surface of nuclear pore complexes (NPCs). The protein directly interacts with several components of the NPC. It is required for the nuclear export of mRNAs and some proteins. Oncogenic fusions of the 5' end of this gene with several different kinase genes occur in some neoplasias. [provided by RefSeq, Jul 2008] (NCBI Entrez Gene Database, 7175)
Link: https://ncbi.nlm.nih.gov/gene/7175
